C-75-6428
Homo sapiens, Harmonizome dataset CMAP Signatures of Differentially Expressed Genes for Small Molecules

Set type: small molecule perturbation
Association: gene-small molecule associations by differential expression of gene following small molecule perturbation
Measurement: gene expression by microarray

Increased expression (99):
- ABHD8 (abhydrolase domain containing 8)
- ADAM12 (ADAM metallopeptidase domain 12)
- ADAM22 (ADAM metallopeptidase domain 22)
- AKR1C1 (aldo-keto reductase family 1 member C1)
- AKR1C2 (aldo-keto reductase family 1 member C2)
- APLP2 (amyloid beta precursor like protein 2)
- APOLD1 (apolipoprotein L domain containing 1)
- ASPH (aspartate beta-hydroxylase)
- ATP7A (ATPase copper transporting alpha)
- C11orf24 (chromosome 11 open reading frame 24)
- C1R (complement C1r)
- CA12 (carbonic anhydrase 12)
- CA5B (carbonic anhydrase 5B)
- CBL (Cbl proto-oncogene)
- CCNG2 (cyclin G2)
- CCNJ (cyclin J)
- CD46 (CD46 molecule)
- CDC14A (cell division cycle 14A)
- CDC42BPA (CDC42 binding protein kinase alpha)
- CDKN1C (cyclin dependent kinase inhibitor 1C)
- CDV3 (CDV3 homolog)
- CHD1L (chromodomain helicase DNA binding protein 1 like)
- CIDEC (cell death inducing DFFA like effector c)
- CLCN3 (Cl-/H+ antiporter 3)
- COL6A1 (collagen type VI alpha 1 chain)
- CPT1A (carnitine palmitoyltransferase 1A)
- CSE1L (chromosome segregation 1 like)
- CSNK1E (casein kinase 1 epsilon)
- CYP3A4 (cytochrome P450 family 3 subfamily A member 4)
- DHX57 (DExH-box helicase 57)
- DNAJB9 (DnaJ heat shock protein family (Hsp40) member B9)
- DUSP1 (dual specificity phosphatase 1)
- E2F4 (E2F transcription factor 4)
- ELOVL2 (ELOVL fatty acid elongase 2)
- FBXL15 (F-box and leucine rich repeat protein 15)
- GGA2 (golgi associated, gamma adaptin ear containing, ARF binding protein 2)
- GJC1 (gap junction protein gamma 1)
- GK (glycerol kinase)
- GLB1L (galactosidase beta 1 like)
- GLDC (glycine decarboxylase)
- GLS (glutaminase)
- GM2A (ganglioside GM2 activator)
- GOLGA1 (golgin A1)
- GREB1L (GREB1 like retinoic acid receptor coactivator)
- GSR (glutathione-disulfide reductase)
- HMOX1 (heme oxygenase 1)
- IFI6 (interferon alpha inducible protein 6)
- IGL (immunoglobulin lambda locus)
- IKZF5 (IKAROS family zinc finger 5)
- IL1R2 (interleukin 1 receptor type 2)
- IL1RAPL2 (interleukin 1 receptor accessory protein like 2)
- INF2 (inverted formin 2)
- KIF5C (kinesin family member 5C)
- KLF6 (KLF transcription factor 6)
- KMT5A (lysine methyltransferase 5A)
- LPIN1 (lipin 1)
- LSM4 (LSM4 homolog, U6 small nuclear RNA and mRNA degradation associated)
- MAPK8IP1 (mitogen-activated protein kinase 8 interacting protein 1)
- MAT2A (methionine adenosyltransferase 2A)
- MET (MET proto-oncogene, receptor tyrosine kinase)
- MPPE1 (metallophosphoesterase 1)
- NADK (NAD kinase)
- NFX1 (nuclear transcription factor, X-box binding 1)
- PHKA2 (phosphorylase kinase regulatory subunit alpha 2)
- PHLDB1 (pleckstrin homology like domain family B member 1)
- PLAC8 (placenta associated 8)
- PLD2 (phospholipase D2)
- PLPBP (pyridoxal phosphate binding protein)
- PSEN1 (presenilin 1)
- PSKH1 (protein serine kinase H1)
- PXN (paxillin)
- RAB35 (RAB35, member RAS oncogene family)
- RAB3B (RAB3B, member RAS oncogene family)
- RCAN1 (regulator of calcineurin 1)
- RNF126 (ring finger protein 126)
- RNF19A (ring finger protein 19A, RBR E3 ubiquitin protein ligase)
- RNFT1 (ring finger protein, transmembrane 1)
- RUNX3 (RUNX family transcription factor 3)
- SCAMP1 (secretory carrier membrane protein 1)
- SCRN3 (secernin 3)
- SFT2D2 (SFT2 domain containing 2)
- SLC20A2 (solute carrier family 20 member 2)
- SLC30A1 (solute carrier family 30 member 1)
- SLC35A2 (solute carrier family 35 member A2)
- SPTBN1 (spectrin beta, non-erythrocytic 1)
- SQLE (squalene epoxidase)
- ST6GALNAC4 (ST6 N-acetylgalactosaminide alpha-2,6-sialyltransferase 4)
- TMEM120B (transmembrane protein 120B)
- TMT1A (thiol methyltransferase 1A)
- TNFAIP1 (TNF alpha induced protein 1)
- TRIM16 (tripartite motif containing 16)
- TTC33 (tetratricopeptide repeat domain 33)
- UBE2H (ubiquitin conjugating enzyme E2 H)
- WDR1 (WD repeat domain 1)
- WNK1 (WNK lysine deficient protein kinase 1)
- ZNF200 (zinc finger protein 200)
- ZNF589 (zinc finger protein 589)
- ZNF592 (zinc finger protein 592)
- ZNF696 (zinc finger protein 696)

Decreased expression (97):
TNFSF4 VEZT ERN2 AFAP1 CREB5 KIFC3 PCBP4 MED22 CNN2 PAFAH1B2 POLM TM4SF5 MLXIPL TAF5 PHF14 PODNL1 ELP6 CEMIP2 ANOS1 ACADSB DOCK1 RTL8A SMR3A SCAI SLC66A1
SLC16A10 TMEM242 EDC4 KRT32 MRM1 ERCC4 C1RL BICC1 LYPD1 TUBG2 ARID3A MITF IL15RA SLC4A3 FARP2 PPP2R3B MRPL46 ACP3 ODAD2 EGF BTF3P12 RAP1GAP2 TRABD FAM222B NUS1P3
PICK1 MED9 H1-4 PTPRH GTF3C5 GNG4 NTSR1 ST3GAL5 COL17A1 GUCY1B2 PRSS16 CYP7B1 TRPV1 RGS19 PEG3 MFGE8 C22orf46P FBXW4P1 TEP1 PLBD1 YJU2 MMP13 KIF3A ACTR8 P2RY6
IREB2 PADI1 EXD3 RUNDC3B SMAD7 NXPE3 WNT7A POLL TCEAL2 ZC3H12A CCNJL ZNF415 GPR15 NOL12 SH3BGR DRC4 PAIP2B POU5F1B ZNF551 ZNF219 ELSPBP1 ERMAP
